Organism: Homo sapiens
Source: Harmonizome dataset Tahoe Therapeutics Tahoe 100M Perturbation Atlas
Set type: drug perturbation
Association: gene-drug perturbation associations by differential expression of gene following drug perturbation
Measurement: gene expression by RNA-seq

Increased expression (100):
FN1, NDRG1, HSPA5, HSP90B1, PLEC, LOC112694756, EEF2, HSP90AB1, ARRDC3, HSPA8, EEF1A1, MAL2, HNRNPA2B1, RACK1, HNRNPA1, FAM13A, MYH9, TFG, GRB10, TMBIM6, BHLHE40, FXR1, NPM1, HMGB2, NAMPT,
ERO1A, RPS3, EIF4H, PABPC1, MARCHF6, CALR, TNIP1, MSMO1, DYRK1A, UBA6, HLA-C, FLNA, TOP2A, ITGB1, TSC22D2, MATR3, ANXA5, RPL3, YBX1, HMGA1, RHOA, ANXA2, SLC38A1, DDIT4, G2E3,
NUP58, SF3B1, VEGFA, RNF145, CTNNB1, CLIP4, USP3, SREK1, RAD21, TXNRD1, PPP1R15B, AHDC1, DHX9, FOSL1, HUWE1, SLC2A1, ABTB2, RPL30, ECT2, TFRC, TPM3, RPL7, HOOK2, AP2M1, RPL11,
RSRC2, SFPQ, PCBP2, MSN, FDFT1, ELL2, NFKB1, CTNNA1, CDC73, KDM3A, NCKAP1, PRRC2A, MIER1, RLF, CENPF, NFKBIZ, RPS4X, TSPAN15, FTH1, BNIP3L, TAGLN2, RPLP0, NAV2, PEG10, ZNF292

Decreased expression (100):
- GAPDH (glyceraldehyde-3-phosphate dehydrogenase)
- PTMA (prothymosin alpha)
- ITGA2 (integrin subunit alpha 2)
- FTL (ferritin light chain)
- EXT1 (exostosin glycosyltransferase 1)
- FBXO32 (F-box protein 32)
- TMSB10 (thymosin beta 10)
- SAMD4A (sterile alpha motif domain containing 4A)
- LPP (LIM domain containing preferred translocation partner in lipoma)
- LIMCH1 (LIM and calponin homology domains 1)
- WSB1 (WD repeat and SOCS box containing 1)
- EFNA5 (ephrin A5)
- ERBIN (erbb2 interacting protein)
- IFI27 (interferon alpha inducible protein 27)
- ZSWIM6 (zinc finger SWIM-type containing 6)
- ZBTB20 (zinc finger and BTB domain containing 20)
- SOX4 (SRY-box transcription factor 4)
- PARP14 (poly(ADP-ribose) polymerase family member 14)
- LMO7 (LIM domain 7)
- IFI6 (interferon alpha inducible protein 6)
- CD2AP (CD2 associated protein)
- HSP90AA1 (heat shock protein 90 alpha family class A member 1)
- ARHGAP5 (Rho GTPase activating protein 5)
- TPT1 (tumor protein, translationally-controlled 1)
- SMURF1 (SMAD specific E3 ubiquitin protein ligase 1)
- MYO6 (myosin VI)
- IFI16 (interferon gamma inducible protein 16)
- S100A10 (S100 calcium binding protein A10)
- P4HA1 (prolyl 4-hydroxylase subunit alpha 1)
- HLA-B (major histocompatibility complex, class I, B)
- UBE2H (ubiquitin conjugating enzyme E2 H)
- RNF213 (ring finger protein 213)
- MAP1B (microtubule associated protein 1B)
- ERC2 (ELKS/RAB6-interacting/CAST family member 2)
- INPP4B (inositol polyphosphate-4-phosphatase type II B)
- MX2 (MX dynamin like GTPase 2)
- MDK (midkine)
- MAP3K13 (mitogen-activated protein kinase kinase kinase 13)
- RAI14 (retinoic acid induced 14)
- ALCAM (activated leukocyte cell adhesion molecule)
- RBM47 (RNA binding motif protein 47)
- ARID4B (AT-rich interaction domain 4B)
- TPM4 (tropomyosin 4)
- TANC2 (tetratricopeptide repeat, ankyrin repeat and coiled-coil containing 2)
- MYO1E (myosin IE)
- RPS29 (ribosomal protein S29)
- YWHAZ (tyrosine 3-monooxygenase/tryptophan 5-monooxygenase activation protein zeta)
- RALGPS2 (Ral GEF with PH domain and SH3 binding motif 2)
- RAB11FIP1 (RAB11 family interacting protein 1)
- ABCA1 (ATP binding cassette subfamily A member 1)
- AP3B1 (adaptor related protein complex 3 subunit beta 1)
- ASH1L (ASH1 like histone lysine methyltransferase)
- PDLIM5 (PDZ and LIM domain 5)
- VCL (vinculin)
- SEC31A (SEC31 homolog A, COPII component)
- MAP4 (microtubule associated protein 4)
- RASAL2 (RAS protein activator like 2)
- GOLGB1 (golgin B1)
- TMEM165 (transmembrane protein 165)
- FRMD5 (FERM domain containing 5)
- MCU (mitochondrial calcium uniporter)
- HSPB1 (heat shock protein family B (small) member 1)
- RPS23 (ribosomal protein S23)
- ETV6 (ETS variant transcription factor 6)
- MAML2 (mastermind like transcriptional coactivator 2)
- EIF2AK2 (eukaryotic translation initiation factor 2 alpha kinase 2)
- SPATS2L (spermatogenesis associated serine rich 2 like)
- BASP1 (brain abundant membrane attached signal protein 1)
- HLA-A (major histocompatibility complex, class I, A)
- MACC1 (MET transcriptional regulator MACC1)
- EIF1 (eukaryotic translation initiation factor 1)
- PGBD5 (piggyBac transposable element derived 5)
- PATJ (PATJ crumbs cell polarity complex component)
- ARHGEF3 (Rho guanine nucleotide exchange factor 3)
- MACF1 (microtubule actin crosslinking factor 1)
- PPP2R3A (protein phosphatase 2 regulatory subunit B''alpha)
- NIPBL (NIPBL cohesin loading factor)
- CTNND1 (catenin delta 1)
- STAT1 (signal transducer and activator of transcription 1)
- CSTB (cystatin B)
- ATXN1 (ataxin 1)
- DDX60L (DExD/H-box 60 like)
- NPEPPS (aminopeptidase puromycin sensitive)
- BMPR2 (bone morphogenetic protein receptor type 2)
- RPLP2 (ribosomal protein lateral stalk subunit P2)
- ARHGAP20 (Rho GTPase activating protein 20)
- CCND1 (cyclin D1)
- RIGI (RNA sensor RIG-I)
- WASF2 (WASP family member 2)
- IFIT3 (interferon induced protein with tetratricopeptide repeats 3)
- BPTF (bromodomain PHD finger transcription factor)
- NF1 (neurofibromin 1)
- H1-0 (H1.0 linker histone)
- KDM5B (lysine demethylase 5B)
- VIM (vimentin)
- FBXL20 (F-box and leucine rich repeat protein 20)
- TM4SF1 (transmembrane 4 L six family member 1)
- CUX1 (cut like homeobox 1)
- AFF1 (ALF transcription elongation factor 1)
- ZFP36L1 (ZFP36 like 1 zinc finger CCCH-type)

Gene set: Phenytoin (sodium)_NCI-H2347
Phenytoin (sodium) perturbation in NCI-H2347 cell line (Tahoe Therapeutics)
